Organism: Homo sapiens
Source: Harmonizome dataset CMAP Signatures of Differentially Expressed Genes for Small Molecules
Set type: small molecule perturbation
Association: gene-small molecule associations by differential expression of gene following small molecule perturbation
Measurement: gene expression by microarray

Increased expression (99):
- ABCB4 (ATP binding cassette subfamily B member 4)
- ALOX12 (arachidonate 12-lipoxygenase, 12S type)
- ALOX5 (arachidonate 5-lipoxygenase)
- ATP8A2 (ATPase phospholipid transporting 8A2)
- BPY2 (basic charge Y-linked 2)
- BTRC (beta-transducin repeat containing E3 ubiquitin protein ligase)
- CAMK4 (calcium/calmodulin dependent protein kinase IV)
- CASP10 (caspase 10)
- CCDC181 (coiled-coil domain containing 181)
- CEACAM7 (CEA cell adhesion molecule 7)
- CELA2A (chymotrypsin like elastase 2A)
- CEP152 (centrosomal protein 152)
- CHRNB1 (cholinergic receptor nicotinic beta 1 subunit)
- COL4A3 (collagen type IV alpha 3 chain)
- CPA4 (carboxypeptidase A4)
- CSHL1 (chorionic somatomammotropin hormone like 1)
- CYP27A1 (cytochrome P450 family 27 subfamily A member 1)
- DICER1 (dicer 1, ribonuclease III)
- EDNRA (endothelin receptor type A)
- EML3 (EMAP like 3)
- ENTPD1 (ectonucleoside triphosphate diphosphohydrolase 1)
- EXPH5 (exophilin 5)
- EXTL3 (exostosin like glycosyltransferase 3)
- FCGR2A (Fc gamma receptor IIa)
- FGF4 (fibroblast growth factor 4)
- FKBP6 (FKBP prolyl isomerase family member 6 (inactive))
- FMO5 (flavin containing dimethylaniline monoxygenase 5)
- GGA3 (golgi associated, gamma adaptin ear containing, ARF binding protein 3)
- GPR88 (G protein-coupled receptor 88)
- GRIK2 (glutamate ionotropic receptor kainate type subunit 2)
- GSTP1 (glutathione S-transferase pi 1)
- H1-6 (H1.6 linker histone, cluster member)
- HAVCR1 (hepatitis A virus cellular receptor 1)
- HECW1 (HECT, C2 and WW domain containing E3 ubiquitin protein ligase 1)
- HHAT (hedgehog acyltransferase)
- HOXA10 (homeobox A10)
- HPN (hepsin)
- HUWE1 (HECT, UBA and WWE domain containing E3 ubiquitin protein ligase 1)
- IGLJ3 (immunoglobulin lambda joining 3)
- IL20RA (interleukin 20 receptor subunit alpha)
- ITGB3 (integrin subunit beta 3)
- JAM3 (junctional adhesion molecule 3)
- KCNC1 (potassium voltage-gated channel subfamily C member 1)
- KLF13 (KLF transcription factor 13)
- KLHL22 (kelch like family member 22)
- LIG3 (DNA ligase 3)
- LRRC8B (leucine rich repeat containing 8 VRAC subunit B)
- LTBP2 (latent transforming growth factor beta binding protein 2)
- MBD2 (methyl-CpG binding domain protein 2)
- MYOZ3 (myozenin 3)
- MZF1 (myeloid zinc finger 1)
- NFATC1 (nuclear factor of activated T cells 1)
- NPHP1 (nephrocystin 1)
- OBSL1 (obscurin like cytoskeletal adaptor 1)
- ONECUT2 (one cut homeobox 2)
- PILRA (paired immunoglobin like type 2 receptor alpha)
- PLXNB1 (plexin B1)
- PLXNB2 (plexin B2)
- PMFBP1 (polyamine modulated factor 1 binding protein 1)
- PRB1 (proline rich protein BstNI subfamily 1)
- PRODH (proline dehydrogenase 1)
- PRTN3 (proteinase 3)
- PTCRA (pre T cell antigen receptor alpha)
- PTGDS (prostaglandin D2 synthase)
- PTGIS (prostaglandin I2 synthase)
- RAB11B (RAB11B, member RAS oncogene family)
- RAC2 (Rac family small GTPase 2)
- RBFA (ribosome binding factor A)
- RBFOX1 (RNA binding fox-1 homolog 1)
- RETN (resistin)
- RGS14 (regulator of G protein signaling 14)
- RHBDL1 (rhomboid like 1)
- RUNX1 (RUNX family transcription factor 1)
- SEZ6L (seizure related 6 homolog like)
- SLC11A1 (solute carrier family 11 member 1)
- SLC39A9 (solute carrier family 39 member 9)
- SLC4A4 (solute carrier family 4 member 4)
- SLC52A1 (solute carrier family 52 member 1)
- SNAI2 (snail family transcriptional repressor 2)
- SNCA (synuclein alpha)
- SNX13 (sorting nexin 13)
- SPON1 (spondin 1)
- SPRR1B (small proline rich protein 1B)
- SSX1 (SSX family member 1)
- TAL1 (TAL bHLH transcription factor 1, erythroid differentiation factor)
- TBC1D2 (TBC1 domain family member 2)
- TENM1 (teneurin transmembrane protein 1)
- TEX15 (testis expressed 15, meiosis and synapsis associated)
- TFPI2 (tissue factor pathway inhibitor 2)
- TGFB1 (transforming growth factor beta 1)
- TMEM242 (transmembrane protein 242)
- TMT1A (thiol methyltransferase 1A)
- TNC (tenascin C)
- TNFAIP2 (TNF alpha induced protein 2)
- TNFRSF9 (TNF receptor superfamily member 9)
- TPSB2 (tryptase beta 2)
- ZC3H7B (zinc finger CCCH-type containing 7B)
- ZNF41 (zinc finger protein 41)
- ZNF500 (zinc finger protein 500)

Decreased expression (99):
- BAP1 (BRCA1 associated deubiquitinase 1)
- BFSP1 (beaded filament structural protein 1)
- C14orf132 (chromosome 14 open reading frame 132)
- C9orf40 (chromosome 9 open reading frame 40)
- CCNO (cyclin O)
- CENPO (centromere protein O)
- CHORDC1 (cysteine and histidine rich domain containing 1)
- CNN2 (calponin 2)
- CPSF4 (cleavage and polyadenylation specific factor 4)
- CSTA (cystatin A)
- DBR1 (debranching RNA lariats 1)
- DLEU2 (deleted in lymphocytic leukemia 2)
- DNAAF2 (dynein axonemal assembly factor 2)
- E2F8 (E2F transcription factor 8)
- EIF2S3 (eukaryotic translation initiation factor 2 subunit gamma)
- ENO2 (enolase 2)
- ENTPD7 (ectonucleoside triphosphate diphosphohydrolase 7)
- EOGT (EGF domain specific O-linked N-acetylglucosamine transferase)
- ERMAP (erythroblast membrane associated protein (Scianna blood group))
- ERN2 (endoplasmic reticulum to nucleus signaling 2)
- FHIP2B (FHF complex subunit HOOK interacting protein 2B)
- FKBP10 (FKBP prolyl isomerase 10)
- FLJ21369
- FLVCR2 (FLVCR choline and putative heme transporter 2)
- FRS2 (fibroblast growth factor receptor substrate 2)
- FSTL3 (follistatin like 3)
- GNA12 (G protein subunit alpha 12)
- GNG4 (G protein subunit gamma 4)
- GRTP1 (growth hormone regulated TBC protein 1)
- GSTCD (glutathione S-transferase C-terminal domain containing)
- H2AC16 (H2A clustered histone 16)
- H2BC4 (H2B clustered histone 4)
- HIRA (histone cell cycle regulator)
- HSPA1L (heat shock protein family A (Hsp70) member 1 like)
- IL17RA (interleukin 17 receptor A)
- IRF6 (interferon regulatory factor 6)
- ITGA6 (integrin subunit alpha 6)
- KATNBL1 (katanin regulatory subunit B1 like 1)
- KCTD7 (potassium channel tetramerization domain containing 7)
- KLF3 (KLF transcription factor 3)
- LIG4 (DNA ligase 4)
- LIN7A (lin-7 cell polarity scaffold A)
- LOC257152
- LYPD1 (LY6/PLAUR domain containing 1)
- LYZ (lysozyme)
- LZTR1 (leucine zipper like post translational regulator 1)
- LZTS3 (leucine zipper tumor suppressor family member 3)
- MANBA (mannosidase beta)
- METTL4 (methyltransferase 4, N6-adenosine)
- MICB (MHC class I polypeptide-related sequence B)
- MTMR6 (myotubularin related protein 6)
- MVD (mevalonate diphosphate decarboxylase)
- NAP1L2 (nucleosome assembly protein 1 like 2)
- NEK11 (NIMA related kinase 11)
- NKAIN1 (sodium/potassium transporting ATPase interacting 1)
- NPFFR1 (neuropeptide FF receptor 1)
- NUP62CL (nucleoporin 62 C-terminal like)
- NUS1P3 (NUS1 pseudogene 3)
- OTUD3 (OTU deubiquitinase 3)
- PARD6A (par-6 family cell polarity regulator alpha)
- PSKH1 (protein serine kinase H1)
- RARS1 (arginyl-tRNA synthetase 1)
- RASAL1 (RAS protein activator like 1)
- RBM42 (RNA binding motif protein 42)
- RGS20 (regulator of G protein signaling 20)
- RIN2 (Ras and Rab interactor 2)
- RNF121 (ring finger protein 121)
- S100A4 (S100 calcium binding protein A4)
- SCGB2A2 (secretoglobin family 2A member 2)
- SECTM1 (secreted and transmembrane 1)
- SLC12A9 (solute carrier family 12 member 9)
- SLC20A2 (solute carrier family 20 member 2)
- SLC36A1 (solute carrier family 36 member 1)
- SLC39A1 (solute carrier family 39 member 1)
- SOX3 (SRY-box transcription factor 3)
- SRD5A3 (steroid 5 alpha-reductase 3)
- TAF1A (TATA-box binding protein associated factor, RNA polymerase I subunit A)
- TDRD1 (tudor domain containing 1)
- TET3 (tet methylcytosine dioxygenase 3)
- TMEM165 (transmembrane protein 165)
- TMEM209 (transmembrane protein 209)
- TMPRSS3 (transmembrane serine protease 3)
- TPCN1 (two pore segment channel 1)
- TRAPPC13 (trafficking protein particle complex subunit 13)
- TSPYL2 (TSPY like 2)
- VEGFB (vascular endothelial growth factor B)
- VPS33A (VPS33A core subunit of CORVET and HOPS complexes)
- VPS4B (vacuolar protein sorting 4 homolog B)
- WASF2 (WASP family member 2)
- WDR82 (WD repeat domain 82)
- ZBTB22 (zinc finger and BTB domain containing 22)
- ZNF189 (zinc finger protein 189)
- ZNF212 (zinc finger protein 212)
- ZNF280D (zinc finger protein 280D)
- ZNF35 (zinc finger protein 35)
- ZNF571 (zinc finger protein 571)
- ZNF586 (zinc finger protein 586)
- ZNF696 (zinc finger protein 696)
- ZNF816 (zinc finger protein 816)

Gene list: betaxolol-3208
